Gene set: CPC006 JHUEM2 6H-sirolimus-10.0
Species: Homo sapiens
Database: Enrichr library LINCS L1000 Chem Pert
Set type: genes differentially expressed after treatment with a drug or compound
Resource: https://clue.io/

Up-regulated or higher (74):
FBXO24 CHIT1 CAPN10 DLGAP4 TMEM50A EPOR EI24 CORIN SLC27A3 WFDC8 HLF ABHD4 FPR2 ATP6V0E1 ARHGEF6 CDH3 GREM2 JUN CD81 CTRB2 CHKB CLTB POLR2K ADCY2 BTBD2
IGFBP1 GGA2 GLP2R ADH5 C2CD5 ANKRD12 TRIM13 RRP8 INTS3 C5 DOCK9 CCL25 GFRA3 CEP164 ALG12 GJD2 PTK2B ABHD2 CTNNA1 GPC4 CCDC106 NUDT21 COL4A3 ZNF768 AHNAK
CSK CCHCR1 GULP1 GYS1 HNRNPA3 ACOX1 ITGA4 ASRGL1 CAPN1 AKR1C1 ALDH18A1 DERA DDX31 CBLL1 BTF3P11 APBA1 ZNF287 APRT BMAL1 APEH CALY BBIP1 B9D2 COPS8

Down-regulated or lower (70):
TAF4, HEY1, GPAA1, ZNF83, MIA2, LINC00115, ZNF821, GPR153, ZSCAN2, GJA5, ENSA, SERPINB13, EIF4B, PMVK, DCAF8, DNTTIP2, PAK6, MOG, ALDH3A2, AAK1, ZSCAN18, COPZ2, CYP2E1, COL11A1, SGF29,
NCK2, STX1A, TGM2, JMJD7, BCLAF1, GMNN, ZNF862, CBX8, ZNF79, P2RY13, CLU, LARP1, RAP2A, PIK3R3, ATF5, CTNNAL1, CHRNG, NRF1, ERC2-IT1, DNAJC1, ZNF783, ITIH4, MAPKAPK5, TGM1, ARFIP1,
CEP68, ADRB3, ARMH3, BMP2K, G6PC2, CAPN6, ZNHIT2, CIB2, PMS2P5, PPP1R14B, HTR5A, ZNHIT3, ARHGAP35, BAHCC1, HSPG2, EPHA4, ZNF787, ZNHIT6, DHRS9, RREB1
